CPC006 A549 24H-parbendazole-0.31
Homo sapiens, Enrichr library LINCS L1000 Chem Pert

Set type: genes differentially expressed after treatment with a drug or compound
Resource: https://clue.io/

Up-regulated or higher (52):
XBP1 CCL18 C1orf35 CASP1 XK P4HA2 CLDN15 H2BC4 CDC40 CYP51A1 MAPKAPK5 AIMP2 CLDN7 CSPG5 EPOR AAK1 ACAA2 AKAP13 ACSBG1 RAD50 ODR4 FOXC2 BMP10 CASP6 HNRNPUL2
DSG2 CDC42 SLC14A2 SNHG32 AOX1 SYK COPZ1 PXN CDKN1B API5 TBX19 EZR SH3BP5 ATXN10 NUP133 TAF1A PLEKHS1 CD36 ARSD ASAP3 HOXA10 NR3C2 CPN2 DUX1 CAPZB
SKIC2 KLF3-AS1

Down-regulated or lower (87):
NFKBIE, NRF1, B3GALT1, CD81, CLBA1, AP2S1, WASF3, DSN1, CCL18, MROH9, WNT6, CALU, CASKIN2, FMO2, IL16, RPP38, LY75, BBIP1, DRD1, PLEKHH3, ACTB, MIA2, COPS8, SEC23A, CDC16,
C14orf93, CD3E, APOOL, SNHG20, PGGHG, ANK2, CALCRL, APEH, TRPM3, GALR1, CES3, CCNC, ADAR, BAHD1, CD33, FERMT2, ATP5PF, ETF1, CLN3, ABHD2, ANKRD12, ATF4, BLK, PPIA, CAPRIN1,
CHIC2, CES1P1, AASS, LSR, GNG5, MYL9, FOLH1, KIAA0485, ADGRB1, MTCL1, DUSP3, TRAM2, NOX4, EP300, ENSA, CHN1, DHX9, DPF2, ASAH1, ODAD2, LAGE3, GFAP, CALM1, CCT8L2, CLTC,
PLCE1, AMD1, GADD45B, CLU, HNRNPH2, ITGA2, DPY19L1, BRD3OS, FLJ42627, PRKG1, CEP68, COPS7B
